Organism: Homo sapiens
Source: Enrichr library Sciplex Drug Perturbation Signatures 2025
Set type: genes differentially expressed after treatment with a drug or compound
Resource: https://jaspar.elixir.no/

Up-regulated or higher (500):
CEP55, CCSER2, PCLAF, ATG7, TACC3, SMYD3, CCDC18, SLC25A32, TSLIG1, CTCF, CDCA2, UBXN2A, NLN, PDE3A, AKR1B10, AGFG1, RPLP1, MYO1E, DENND2B, POLR2L, CEP126, KIF5B, CTSD, VCP, KRT8,
TMBIM6, MBD4, ACACB, RABL6, BLM, MAP2K1, TULP4, CDIN1, FTH1, ASAP1, ADGRE5, TGFB2, POLR1B, RPL13A, CHCHD2, QKI, PARVA, TGOLN2, ZZZ3, PRRC2C, CLSPN, GAN, ALDH3B1, ITGB1, CEP128,
CCNI, ADCY9, TMEM43, RNF43, ABCC2, PKM, PPIB, DNAJC6, PTP4A2, SF3B3, MAP7D1, LMAN2, LDHB, ARHGAP11B, SPTBN1, CCT5, HNRNPA2B1, TAF7, PDZD8, SLC30A9, ASPH, DTX2, TUBB, AHSA1, AKR1C2,
RPS2, PBX3, PHTF2, HSPH1, ABTB3, AAK1, FAM20B, BCAP31, HNRNPU, ANKMY2, ACLY, KRT7, FTSJ3, UBE2E1, TFPI2, TPM2, ROCK1, ADAM9, OSGIN2, RPL29, MUSK, SH3D19, SEC61A1, DIDO1, TMEM135,
PTGES3, TRIM37, RAPGEF2, AFF1, STK38, ZFR, MAST2, EIPR1, PSMD1, WNK1, MAP3K2, MYO18A, FUS, CCT6A, EIF5B, USP34, FAF1, NRCAM, TPGS1, FAU, FTL, TCERG1, FBXL18, BCAR3, RANBP2,
AGTRAP, ODF2, PBRM1, INTS7, TMEM143, MKI67, USP9X, HUWE1, ZNF292, VPS13C, CNOT1, RNASE3, MAP1B, MIDN, EDEM3, MRTFA, ANKRD40, ASXL1, CAND1, MRPS27, PIGB, CTTN, DHDDS, LMNA, DPP9,
CLN6, PPP1R9A, NEDD4L, CENPF, GNAQ, ECPAS, NCKAP1, EZH2, BBX, KPNB1, INO80, PRELID2, CDC45, BLTP3B, PPHLN1, RRBP1, VPS72, ZNF367, LOXL2, FBXO17, WIPF2, SCD, RAB35, DNMT1, SLC25A5,
DDOST, EIF3B, MAP3K3, HCFC1, ITFG1, MLLT3, MRPS9, PKP4, RNF103-CHMP3, NCAPD3, ELF2, PAWR, PABPC1, RPL32, CENPP, SIN3A, PIK3CB, RNF135, MCM3, PCNA, BAZ2B, RPL19, KLHL42, HSP90B1, GOLGA4,
POLD1, HSPA5, PA2G4, POLR1A, SLC7A5, ZNF586, CCDC14, RPS6KA3, PKN2, SERINC1, SBNO1, SMC5, ANKRD17, TENM3, PRKCA, GOSR1, AFG3L2, CHD3, PHACTR4, FLNA, TONSL, XPO1, WWTR1, PRMT1, OXA1L,
TCEA1, POLK, PDE7A, TRIM26, FLNB, TK1, PHF19, TMEM65, RPSA, ATAD2, GSTK1, TBC1D1, MPG, TIAL1, YIF1B, LRP8, TTC7A, PLXND1, HDAC8, AKR1C3, PTK2, BRCA1, WDR76, NSMCE2, NDFIP2,
H1-10, IGSF1, CCDC47, CBX4, AP3B1, UGGT2, KIF1B, STIL, IMMP2L, RAD21, CLINT1, ADD3, CSDE1, PBX1, NEK8, NSD2, RPL30, PTPRS, DNM2, FBN2, MORC4, SBF2, PDE1C, LMNB1, PCNX2,
SETD3, RALY, H2AX, SLC35F3, U2SURP, EIF3I, PDE6D, DIS3L2, LCLAT1, COX8A, CCNJL, RPS6, ABHD2, SH3RF2, HSP90AB1, TCF7L2, EXOSC1, TUBA1B, MTF2, LRIF1, TMEM87B, BRD4, RPS16, RUVBL1, ARHGAP42,
APRT, FADS2, LDHA, ASXL2, TRAP1, DCBLD2, RBM26, EMP2, RPS7, ZBTB44, HDGF, HSPA4, FAM168A, PLEKHA7, UBC, RBPMS, CYBA, CA12, SDC1, UBTD2, MELK, KIAA1671, KCTD3, EXT1, VIM,
ZMYND11, NKTR, ADPGK, TPX2, GALNT10, CLTA, KNOP1, MACROH2A1, GTF2F2, LRRFIP1, S100A10, SH3KBP1, WWP2, PLCH1, DDX3X, VOPP1, RBM47, DYRK1A, YWHAE, RSL24D1, SUCLG2, SLC2A1, SERPINE1, GPAT3, AOPEP,
ZNF251, SNRPD2, SRSF7, DYNC1H1, LNPEP, MCM7, IGF2BP1, RPL10A, MTA3, ADAM17, CEP135, LIN7A, MEIS2, TFDP2, RSPO3, USP37, HECW1, NUP88, WASF2, ZNF827, IPO7, ZNF43, RPLP0, FAM120C, CFH,
RPS19, MED27, STAU2, DNM1, EPS15L1, CCND3, PRKD2, ZBTB38, SART1, HEATR5B, TUBGCP3, KRT18, LMAN1, SPIDR, UBR4, ANXA4, NUP62, ALG8, ATP2A2, DCBLD1, ATP6AP1, COX5A, TFDP1, TOP2A, S100A4,
PTPRF, SUZ12, BCKDHB, BAZ1B, CFAP44, KCNQ5, RBM15, CAMK2D, NIPSNAP1, KAT6B, POTEF, MLEC, SERBP1, MYH9, BCOR, TKT, IRF2BPL, SAMD4B, DYNC1LI1, NUP93, HSP90AA1, BTF3L4, SUMF2, UBE2G2, NUP160,
NEBL, CAMTA1, UBL4A, PRKD1, DAZAP1, AHCTF1, ARPC2, DIAPH3, NCAPG2, RAD18, PRPF40A, PRPF40B, NFIA, PPFIA1, CDC25C, IGFBP4, RHOQ, MTHFD1, HMGXB4, NOP56, NDUFAF6, GCLC, LRPPRC, PES1, MTCL2,
MTDH, BNIP3L, ATP5F1B, RPL4, GAPDH, PPP4R3B, RPL8, GMNN, MARCKS, ECE1, NUCKS1, KIF4A, NR3C1, GJD3, CNKSR3, RTTN, PCMT1, ERC2, NUSAP1, KLHL5, CDK6, TTLL10, AGO2, MAST4, GTF2I,
CPPED1, CCM2, HECTD1, TMPO, SOS2, DTL, ANXA2, SET, ERBIN, CNOT9, ENO1, FANCI, ZNF782, FANCD2, IGSF3, SYNE2, RPS3, FOXN2, PRTFDC1, WWC1, ALDH1A1, TMEM164, IPO5, RBL1, FANCL

Down-regulated or lower (500):
RAP1GAP2, CERS6, MDM2, TRPC1, RDH10, TLK2, TSPAN14, BCL6, MPP3, ARF4, HM13, RPS29, ZMYM4, PCDHB16, KTN1, MYO1D, CDYL, RNASE12, FBXL17, MUC5AC, KANK1, EPB41L1, TPCN1, SLC6A4, CUX1,
PROCR, YME1L1, ARIH1, ADGRL2, ATG5, RIN2, PPM1G, CLIP1, SCAF11, RBMS1, IDH1, ST8SIA4, TENT2, EML2, MACF1, CTBP2, NUMB, CAMK2N1, RACK1, ANKRD44, SQSTM1, NTN4, FOSL1, ANKMY1, DSTN,
WWOX, CD55, RICTOR, GRAMD1A, CST3, UBE2E2, CSGALNACT1, STK24, OPA3, FGB, SLPI, PTPRJ, ITGB5, PCYOX1, LRRK2, LUC7L, AMIGO2, DHX36, RERE, UNC13B, MED13, RNF19A, CLU, LTBR, ATF7IP,
MAPK1, ARHGEF28, SMARCC2, CYB5B, CCNY, ANTXR1, RALGAPB, SPACA6, MRRF, ANKRD28, SERINC5, MRTFB, FBXW7, SYNGR2, CHGB, TACC1, KMT5B, JMJD1C, PHIP, SLTM, TOGARAM1, SPPL2B, NCEH1, ST3GAL3, SLCO3A1,
ARHGAP26, ATXN1, FLOT2, RAB1A, TTC6, TTC39B, HSPA9, MARK3, LPGAT1, PSD3, EPN2, FGA, ITGA3, PRKCI, FRYL, L2HGDH, THSD4, LIMCH1, SERINC3, ERRFI1, RNF10, AGR2, PHLDB2, LIMS1, GULP1,
MACROD2, RPL15, RAB7A, TUBD1, CLSTN1, BMPR2, PDE10A, MAP7, CCDC57, ANKRD11, RNF145, SSH2, FCHSD2, MON2, UGGT1, MYOF, PDIA4, MTUS1, NCOR2, NFE2L2, PPP1R21, RBM6, ANAPC5, DHRS3, TBC1D8,
ATAD2B, PHYKPL, SMAD3, EFNA5, DIP2C, MED13L, JADE1, SHLD1, ESYT2, WTAP, YAP1, PM20D1, BLVRB, ZNF331, CTSL, P4HB, RPRD1B, KRT81, TASP1, RAB3GAP1, CNTN1, FAM120B, GANAB, LUZP1, LETMD1,
KPNA4, GOLPH3, FMNL2, MPRIP, SEPTIN6, NCOA3, MSH3, TMCC1, MAP4K3, PRDX1, SLA2, SMOC1, NBPF15, KHDC4, THRB, ABCC3, RAI14, NSMAF, HERC1, SLC30A7, G3BP1, PMEPA1, TALDO1, RPRD2, RGS17,
NF1, CNOT4, C5, RPS11, ENOSF1, SLC23A1, DDX17, PPRC1, CLNS1A, USP3, RBM5, EHBP1, SIPA1L1, LARGE1, TNRC6B, RIOK3, TMEM117, SMIM14, CPT1A, TOMM20, GTF2IRD1, CCDC88A, VEZT, PPIP5K2, INTS2,
RNPS1, OS9, YWHAQ, XPO4, ABCC1, EZR, GDI2, DDX42, UBA2, TIAM2, MVP, TADA2A, CEMIP2, HERC2, BMPR1B, RNF213, CD44, EP400, STK38L, PLEKHA6, PXDN, LLGL2, SEC24A, CPNE8, KANSL1,
EGFR, RORA, SKIL, SLC35D4, SPECC1, KIAA1549, ZNF507, LAMB1, SUGP2, ZFAND3, TUBGCP5, EXOC4, CLASP1, NFAT5, SYAP1, ARHGAP5, NINL, FAR1, NAP1L1, TASOR2, ANK3, RHPN2, GALM, CNNM1, SYNRG,
TPM4, LARP4, NARS2, PAPOLA, ITPR2, PDPR, TMOD3, PPP2R5E, GFPT1, PUM1, CSNK2A2, USP32, PRSS23, ACAD10, NDUFS1, SLC3A2, PPP2R5C, RARS1, GMDS, FBXW4, STAT5B, SEPTIN11, CCDC91, WDR26, SMIM44,
RC3H1, VASP, SCARB1, STAT3, DNAAF9, RPS27A, ELL2, NOL10, NBEAL1, P3H4, LRP5, CALU, PDK4, RNF34, ARID2, MLPH, USP53, HEATR5A, FBXO28, LPP, FN1, PPP1R12A, GSE1, BIRC6, MYH10,
TACC2, SENP5, SULF2, CMSS1, USP36, FOSB, TTC28, RHBDD3, ZNRF3, CACNA1D, EIF4G3, ATRX, ARHGAP1, POC1B, AKT3, B4GALT1, NT5C3A, ETFA, MZF1, ELF3, RABGAP1L, NAA25, THOC2, CTSB, AVPI1,
SF3B1, INPP4B, SLC25A1, LONP2, GRAMD1B, ZNF280D, KRCC1, PLCE1, ACBD6, MGA, LRMDA, KIF13B, STYXL1, ATOSA, ETNK1, UBE2H, TPT1, BOD1L1, FAM177A1, SEC31A, EXOC6B, CADM2, ARFGEF1, CNTNAP3B, SYNJ2,
ABHD3, PSEN1, GOLM1, LIPH, ZMIZ1, HIBADH, NUP214, CLPTM1, RAPH1, PRNP, SLC38A1, KCMF1, RBM39, SYT1, SUMF1, NRG1, MKLN1, CAPNS1, HIF1A, ZNF609, TM9SF3, SLC7A7, MUC5B, SLC39A11, DENND5B,
LATS1, PRKACB, ELMO1, OGT, GNS, SIPA1L3, GPRC5A, FRMD3, NRP1, GCC2, MCU, GPATCH8, GSR, ZNF787, LITAF, TSC22D1, DENND10, CDK17, AARS1, SERF2, PLEC, UBN1, C2CD5, NRIP1, HDLBP,
HOOK3, KIFC3, CDKL5, SPPL2A, PLAUR, SLC25A21, PUM2, NGLY1, SEMA3C, EBF1, LARP4B, MYO10, HIP1, TXNRD1, GPCPD1, PON2, GOLGB1, RPRD1A, ARID1B, PTPN12, TMSB10, PLD3, SPTLC2, DNAJC5, STAU1,
THSD7A, SPG11, FOCAD, TP63, HOMER2, COG5, OPHN1, VPS54, RBM33, SEC11A, RPH3AL, WSB1, CSNK1A1, MAGI3, ZKSCAN1, ASCC3, VSIG10, CACNA2D1, PPP2CB, SLC20A2, PTGR1, CSNK1D, BMPR1A, ZBTB20, TXN2,
APP, HGSNAT, EIF2S2, XIAP, GNPDA1, NR4A2, FNDC3B, TFPI, FOXK2, MTMR12, SMC6, ABCC4, CNNM2, BAIAP2L1, YWHAZ, EEIG1, PCBP2, TFCP2, CLIP2, LGR4, METAP2, ERBB3, AKAP1, BUD23, RAB10

Gene set: A549 IVOSIDENIB 10NM 24H
